Set: Berberine (chloride hydrate)_BT-474
Species: Homo sapiens
Database: Harmonizome dataset Tahoe Therapeutics Tahoe 100M Perturbation Atlas
Description: Berberine (chloride hydrate) perturbation in BT-474 cell line (Tahoe Therapeutics)
Set type: drug perturbation
Association: gene-drug perturbation associations by differential expression of gene following drug perturbation
Measurement: gene expression by RNA-seq

Increased expression (100):
VMP1 LUC7L3 NCOA3 NDRG1 FBXL20 INTS6 GRB10 TSC22D2 DTNA YAP1 CEP250 GBE1 ZSWIM6 HNRNPC CSNK1A1 ARIH1 SMG1 PPP6R3 RCOR1 AGAP1 FOXO3 UBR5 RAD51B VCL KMT2E
MED13 ADARB1 PDLIM5 RPS6KB1 ZNF292 AHCTF1 SBF2 TPD52 PRELID2 MCL1 ATP1A4 LPP RAB7A CCNY USP9X VEGFA HIVEP2 TRIO UBE2E2 CBFA2T2 DENND1A P4HA1 ATAD2 HNRNPA2B1 CNOT1
ZBTB20 DSCAM DYNC1H1 UNC13B ITCH AFF1 GMDS RTN3 CTNNA1 ATF6 UBAP2 PARD3 KPNA4 MBOAT2 HELZ ERRFI1 FAM168A FNBP1L RUNX1 KMT2C BBX PLSCR2 SPAG9 KDM5B KDM2A
FAM219A ATXN1 KRT86 APPBP2 UQCC1 ZCCHC7 GALNT18 TMCC1 TBC1D8 ZNF207 TRA2A NDUFAF6 EGLN3 ASAP1 SMC4 GLS2 NFAT5 SRPK2 SPTAN1 SAMD4A RABGEF1 NUFIP2 RBM47 HIPK2 PUM2

Decreased expression (100):
RPL23, ERBB2, RPL19, YWHAB, NTN4, PTMA, TRPS1, RARRES1, THSD4, FTH1, HMGCS1, CATSPERB, OSMR, MT2A, TMSB10, GAPDH, ANKRD36C, PSMD3, HSPA5, SLC38A1, PHLDB2, SERPINB4, SCD, INPP4B, ARL6IP1,
TMSB4X, ABCC3, SERPINB3, CCND1, ASPH, LOC102724023, DDX5, RPS3, MYL12A, RPL12, KAZN, MYL12B, TPT1, NCOA7, B2M, S100A9, TMC5, CYP1B1, ELF3, IL1RAPL2, PBX1, BCAS1, ST3GAL1, ITFG1, LASP1,
ATP1B1, INSR, NUCKS1, HLA-C, CALM1, ACACA, RNF19A, LOC112694756, S100A8, TP53INP2, IGFBP5, PTPRF, S100A14, KLF6, CDK12, GATA3, ITGA2, KRT19, NT5C2, TMEM45B, CCNI, RPS19, RAB22A, GLCCI1, ALCAM,
RPL35A, S100A6, RAB1B, RPS8, MSMO1, TC2N, LGALS12, NAALADL2, CD63, KRT18, PABPC1, SMIM14, GDPD1, UBC, DYNLRB1, CALR, NRCAM, ANKRD30A, S100P, CFB, RAD21, TRAPPC9, SDC4, CD164, CALM2
